Organism: Homo sapiens
Source: Enrichr library LINCS L1000 Chem Pert
Set type: genes differentially expressed after treatment with a drug or compound
Resource: https://clue.io/

Up-regulated or higher (82):
CELF2 LANCL1 SORD CCND2 MXI1 CCNG1 PTP4A1 RPS27L KLHL24 CNN1 PLXNB2 MYH11 DES CBLB MAOA PPL COQ8A NIPSNAP1 HSPA1A HLA-DQA1 BASP1 DAPK1 DDB2 DCN GM2A
MSMB NXN MS4A6A CDKN1A FCER1G FTH1 FDXR PEX11A ERBB2 KAZN RGS2 LCN2 FAS LXN ASS1 PCBD1 GAS6 ZMAT3 PDCD4 ALCAM SLPI SNHG32 OSBPL9 NEFH NUPR1
SESN1 OLFM4 AOC1 S100A9 PIK3C2B CES2 HSPA4L CYFIP2 TSPYL5 P4HA1 QPRT SH3YL1 PTGDS COL4A5 ADIRF ME2 TRIM22 WFDC1 ACTA2 PERP LMO3 XIST RPS11 PCP4 OSR2
MDM2 MEIS1 ASMTL HSPA8 LDB3 RAB3GAP1 S100A8

Down-regulated or lower (95):
- ADM (adrenomedullin)
- ALDH1A3 (aldehyde dehydrogenase 1 family member A3)
- ANKRD10 (ankyrin repeat domain 10)
- APOBEC3B (apolipoprotein B mRNA editing enzyme catalytic subunit 3B)
- ARHGDIA (Rho GDP dissociation inhibitor alpha)
- ASPH (aspartate beta-hydroxylase)
- AURKB (aurora kinase B)
- AZGP1 (alpha-2-glycoprotein 1, zinc-binding)
- BAMBI (BMP and activin membrane bound inhibitor)
- BPHL (biphenyl hydrolase like)
- CADM1 (cell adhesion molecule 1)
- CALR (calreticulin)
- CCND1 (cyclin D1)
- CD24 (CD24 molecule)
- CD36 (CD36 molecule (CD36 blood group))
- CDCA4 (cell division cycle associated 4)
- CEMIP2 (cell migration inducing hyaluronidase 2)
- CIT (citron rho-interacting serine/threonine kinase)
- COL9A3 (collagen type IX alpha 3 chain)
- CXCL14 (C-X-C motif chemokine ligand 14)
- CYP1B1 (cytochrome P450 family 1 subfamily B member 1)
- DCK (deoxycytidine kinase)
- DKK1 (dickkopf Wnt signaling pathway inhibitor 1)
- DUSP4 (dual specificity phosphatase 4)
- DUSP6 (dual specificity phosphatase 6)
- EDNRB (endothelin receptor type B)
- EIF5 (eukaryotic translation initiation factor 5)
- EREG (epiregulin)
- ETV1 (ETS variant transcription factor 1)
- FABP5 (fatty acid binding protein 5)
- FABP7 (fatty acid binding protein 7)
- FOSL1 (FOS like 1, AP-1 transcription factor subunit)
- FZD7 (frizzled class receptor 7)
- GNG11 (G protein subunit gamma 11)
- GSTT1 (glutathione S-transferase theta 1)
- HLA-DMA (major histocompatibility complex, class II, DM alpha)
- HMG20B (high mobility group 20B)
- HOXB7 (homeobox B7)
- IER2 (immediate early response 2)
- IER3 (immediate early response 3)
- IGF2BP3 (insulin like growth factor 2 mRNA binding protein 3)
- IL13RA2 (interleukin 13 receptor subunit alpha 2)
- IMPA2 (inositol monophosphatase 2)
- JCHAIN (joining chain of multimeric IgA and IgM)
- KRT10 (keratin 10)
- KRT6B (keratin 6B)
- LAMB1 (laminin subunit beta 1)
- LEF1 (lymphoid enhancer binding factor 1)
- LIF (LIF interleukin 6 family cytokine)
- LIN28A (lin-28 RNA binding posttranscriptional regulator A)
- LOC728855
- LPL (lipoprotein lipase)
- MAGEA12 (MAGE family member A12)
- MARCKSL1 (MARCKS like 1)
- MCF2L (MCF.2 cell line derived transforming sequence like)
- MIA (MIA SH3 domain containing)
- MMD (monocyte to macrophage differentiation associated)
- NEFL (neurofilament light chain)
- NES (nestin)
- NID1 (nidogen 1)
- NQO2 (N-ribosyldihydronicotinamide:quinone dehydrogenase 2)
- NRN1 (neuritin 1)
- NRP1 (neuropilin 1)
- PCSK1 (proprotein convertase subtilisin/kexin type 1)
- PDZK1IP1 (PDZK1 interacting protein 1)
- PHLDA1 (pleckstrin homology like domain family A member 1)
- PHLDA2 (pleckstrin homology like domain family A member 2)
- PLIN2 (perilipin 2)
- PMP22 (peripheral myelin protein 22)
- POLE2 (DNA polymerase epsilon 2, accessory subunit)
- PPP1R14B (protein phosphatase 1 regulatory inhibitor subunit 14B)
- PRDX2 (peroxiredoxin 2)
- PTPN12 (protein tyrosine phosphatase non-receptor type 12)
- PTPRZ1 (protein tyrosine phosphatase receptor type Z1)
- RBPMS (RNA binding protein, mRNA processing factor)
- RPS6KA1 (ribosomal protein S6 kinase A1)
- SCGB2A2 (secretoglobin family 2A member 2)
- SERPINE2 (serpin family E member 2)
- SF3B4 (splicing factor 3b subunit 4)
- SPRY2 (sprouty RTK signaling antagonist 2)
- SPRY4 (sprouty RTK signaling antagonist 4)
- STK17A (serine/threonine kinase 17a)
- TFAP2B (transcription factor AP-2 beta)
- TIPARP (TCDD inducible poly(ADP-ribose) polymerase)
- TLR4 (toll like receptor 4)
- TM4SF1 (transmembrane 4 L six family member 1)
- TNC (tenascin C)
- TNFAIP6 (TNF alpha induced protein 6)
- TUBB2A (tubulin beta 2A class IIa)
- TUBB2B (tubulin beta 2B class IIb)
- UPP1 (uridine phosphorylase 1)
- VGLL4 (vestigial like family member 4)
- WSB2 (WD repeat and SOCS box containing 2)
- WWTR1 (WW domain containing transcription regulator 1)
- ZFP36L1 (ZFP36 like 1 zinc finger CCCH-type)

Gene set: LJP008 A375 24H-tanespimycin-10
